# Resting Activated Jurkat E6 GSE145453 2

Organism: Homo sapiens
Source: Enrichr library RNAseq Automatic GEO Signatures Human
Set type: genes differentially expressed between conditions of a GEO RNA-seq study

Up-regulated or higher (250):
PDGFA, MEF2D, CCND1, RNF19A, CAMKK1, SOX8, ZC3H12A, GNA15, SERTAD1, CHST1, METRNL, UBXN10, DMBT1, H2AC18, SLC19A1, CEMIP2, HSPA5, IER3, NR4A1, CTD-3138B18.4, GPR3, FAM220BP, F3, ENO1P1, NAB2,
PHF13, FOXA2, RP11-403F21.4, CTD-2575K13.6, NTRK1, PTPN7, RP11-392E22.5, ADAM19, EGR2, TNNT3, SLC32A1, SPSB1, HRH1, C11orf96, DDR1, PPP1R16B, ITPKA, ID2, FOS, TNFRSF12A, AREG, SLC7A5, SEMA7A, PPP1R15A, DPF1,
ZFP36, ZSWIM6, BIRC3, CEP170B, ENTPD2, PRDM8, COL6A3, TRAC, MIDN, PLAU, PRNP, INSIG1, MAP2K3, TESK1, TPSAB1, HIC1, LRRC32, TNFSF14, SNX33, DCHS1, CDKN1A, CHSY1, NEU1, NINJ1, RTP5,
TRAV8-4, KLF10, IRX3, POU2AF1, PTGER4, PUDP, ADORA2A, BTG2, PPAN-P2RY11, LRRC8B, RP11-486B10.4, SGK1, FAM89A, HERPUD1, ARC, GATA2, USP27X, KBTBD11-OT1, TBX21, SPATA2L, SERPINE1, RP11-231C14.4, PGBD5, LAX1, CH507-9B2.1,
PIM3, KCNK5, FOSB, BCL6, IFNGR2, FRG2FP, PER1, CST6, GCNT4, FLT1, CACNB1, LTB, SKI, EGR3, RAB7B, TBKBP1, EGR1, LAMA2, ICOS, B3GAT1, TRIM71, MUC4, IL2RB, NR4A2, NCOA2,
CYP4F11, GADD45B, RAB43, JADE1, TNF, SCG2, CD248, GJB2, JUNB, SH2D2A, AC005336.4, LTBP3, KDM6B, SETX, RP4-738P11.4, RARA, TRIM67, DUSP2, TSHZ3, HRH2, SH2B3, VGF, TMEM217, LPAR5, PDCD1,
RAB20, CD69, P2RY11, ZNF48, MCL1, NID1, TMEM88, IRS2, PHLDA1, PDLIM4, ARAP2, RUNX3, NAB1, XIRP1, REL, KCNA1, DNAJB5, ADAM17, SPRY4, SOCS1, CRTAM, ICOSLG, RP11-365D9.1, NPIPB11, TREH,
VASP, LCP2, SNAPC2, BAIAP2, CMKLR1, ZYX, MUC5AC, DBNDD1, PHLDB1, ENC1, HMGCS1, RGS3, CD40LG, BCL2A1, IDI1, AGO2, RCOR1, STARD4, MPZL3, BTBD8, LFNG, GPR137B, RELB, MAFA, HIVEP3,
TRAF1, TNFAIP3, SAMD10, MDGA1, NFKBID, TNFRSF18, MUC2, ZFP36L1, EGR4, IL2RA, HIVEP2, SPRY2, TRIB1, HOMER1, DDIT3, NEU4, TNFRSF1A, CXXC5, NR4A3, LTA, NFKBIA, FUT7, NRARP, CSRNP1, MYADM,
CD83, JAKMIP3, ATP2B1, TGFBR2, BHLHE40, FASLG, IER2, DUSP4, RGCC, TPM4, FOSL2, GFOD1, IL21R, PRR29, DUSP5, SRF, SDCBP, KLF9, RP11-392E22.9, IL27RA, GEM, NFATC1, ATP6V0A4, N4BP3, PTPRE

Down-regulated or lower (250):
ABHD17B AC109631.1 AC138517.6 ACACB ACAD8 ACKR3 ACVR2B ADAMTS1 ADAMTS7P1 ADCYAP1 AFF1 AGAP12P AKNA AMDHD2 AMER1 AMPD3 ANXA2R APOL3 ASCL4 ATP8A2 AURKA B4GAT1 BCL11B BCL7A BCORL1
BCORP1 BMF BTBD8 C21orf58 C2CD2L C9orf72 CACNA1H CARINH CARMIL3 CCDC74B CCDC88C CD1D CDKN1B CEBPE CENPA CH17-5A7.1 CHST12 CIAO3 CMPK2 CNR2 CPA4 CREB3L3 CREBZF CTC-479C5.12 CYTH1
DAAM2 DAB2IP DAG1 DCK DCLK3 DENND3 DHRS13 DHX58 DND1P1 E2F2 E2F7 EDAR ELF4 EME1 ENO1P4 ENPP7P2 F2RL2 FAM53B FANCE FBXO43 FGD5 FLJ42102 FZD2 GARNL3 GCSAM
GIMAP1 GIMAP1-GIMAP5 GIMAP2 GIMAP4 GIMAP5 GIMAP6 GIMAP7 GLB1L3 GLCCI1 GRAP2 GTF2A1 H2AC13 H2AC19 HEMGN HES2 HJURP HNRNPA1P21 HUNK HYLS1 IFFO1 IKBKGP1 INPP5D JPH1 KANSL1L KCNA6
KCTD11 KCTD7 KIF18B KIF20A KIT KLLN KNSTRN KRABD2 KRT18P7 LAIR1 LDB1 LDC1P LINC02693 LIPT1 LIPT2 LOC440461 LRIG1 LRIG3 LRRC1 LRRC18 LRRC37A4P LRRC38 MAP1A MFHAS1 MGAT3
MGAT4A MID1IP1 MOCS1 MTCL1 MTMR4 MUSTN1 MYC MYT1 NAA16 NEIL3 NFE2 NKX3-1 NSUN5P1 NTRK3 NUDT6 OARD1 OR10R2 PALM2AKAP2 PANK1 PCDH9 PCED1B PHF12 PIF1 PIK3R5 PLCL2
PLEKHA8P1 PLEKHG3 PLXNB1 POLG2 POU3F2 PRKCQ PRR12 PSRC1 PTGDR2 PTGER3 PXYLP1 RAB3D RAD51L3-RFFL RAD52 RAG1 RAG2 RASGRP1 RBSN RCBTB2 RCOR2 RGMA RHOH RHOU RIMBP3 RIPOR2
RORA RP11-124L9.1 RP11-1275J23.3 RP11-178L8.4 RP11-307N16.6 RP11-345P4.6 RP11-45M22.4 RP11-576C2.1 RP11-632K20.7 RP11-727A23.1 RP3-370M22.8 RP4-539M6.19 RPL7AP65 RTL10 RUMY1 RUMY2 RUMY3 RUMY4 S1PR3 SACK1A SACK1F SASH3 SEC31B SELPLG SIPA1L2
SLC25A29 SLC25A30 SLC25A38 SLC2A1 SMAD6 SMIM3 SNPH SOX11 SPSB4 SRGAP2B SSH3 STARD9 STK17B STPG3 SUGP2 SULT1A1 TBC1D10A TERT TET1 TEX14BP TFAP2C TFAP4 THEMIS TLE1 TLL1
TMEM169 TMEM184A TNFAIP8 TRAF3IP3 TRARG1 TRBV7-2 TRIM46 TRIM65 TSPAN14 TTC16 WASH5P YPEL1 ZBED4 ZFP14 ZFP36L2 ZFYVE21 ZMYND8 ZNF217 ZNF280D ZNF367 ZNF438 ZNF462 ZNF491 ZNF775 ZNF792

Study: GSE145453
